# BA-16-AB67_10uM

Organism: Homo sapiens
Source: Harmonizome dataset NIBR DRUG-seq U2OS MoA Box Gene Expression Profiles
Set type: drug perturbation
Association: gene-drug perturbation associations by differential expression of gene following drug perturbation
Measurement: gene expression by RNA-seq

Dose=10uM, Repaglinide, Insulin Secretagogues targeting ABCC8 (Novartis, 65981)

Increased expression (2):
- VIM (vimentin)
- MYL6 (myosin light chain 6)

Link: https://pubchem.ncbi.nlm.nih.gov/compound/65981
